Organism: Homo sapiens
Source: Enrichr library L1000 Kinase and GPCR Perturbations
Set type: genes differentially expressed after knockdown, knockout, mutation or overexpression of the named gene
Resource: https://clue.io/

Up-regulated or higher (300):
RAG1, KLHL35, TMEM8B, MACF1, DBF4B, BLCAP, RWDD3, RAI1, FOXB1, SEMA6C, HLA-A, PDE6C, MYRIP, FYN, H2AC15, ACTG1, RAB9BP1, EEF1A1, NRXN1, POFUT2, RPL41, NABP1, BST1, ST8SIA1, SLC14A2,
OSBPL7, HADH, TBCD, SUGP1, RCVRN, EXOSC1, COL1A1, ERICH1, CHRND, ZNF221, ZFP69B, SLC25A30, GDNF, CDK14, MROH9, MIR600HG, MGC13053, PEG3, NTAN1, KIFC3, SGCD, MAP2K5, CELA3A, IFNA1, TAS2R9,
PFKP, SH3GLB2, KCNJ4, APOM, NUDT9, LDB1, TFR2, ZNF780B, DLGAP4, ADRA1B, ASMTL-AS1, ITGA9, PIGN, RNF40, CHRNG, RAD21L1, FAM13C, BMP8A, SLITRK2, PAX2, GFRA2, WNT1, APBA3, GYG2, TRMT9B,
GPR87, ITGBL1, CDK5R1, ZKSCAN8, RTCA, FAM215A, PTTG2, LUZP4, HCG4, NR1I3, ABCD1, CACNG1, EIF3G, S1PR5, SLC9A3, ZNF135, FBXO4, HS3ST3B1, RBM26, PRICKLE3, DISC1, RPL5, TPRA1, DNASE1L3, CHN1,
NPHS1, GNAI1, MYF5, ADGRB2, ZNF224, ZNF41, FRMPD4, ANAPC2, ZGPAT, CDH3, GPR85, FZD5, SGSM2, ZNF484, TEX12, FAM234B, OGFR, CACNB1, ANKRD36BP2, RPS12, SIGLEC8, CCDC22, H4C6, BSN, TRAP1,
CTIF, VPS50, COL2A1, ACKR2, MTMR7, FBXL8, CTDSPL, HELLS, NXPH4, COPS2, IMPACT, ADCY10, IRF4, GON4L, PIN4, TRPC6, RAB40A, PTGDR, SLC1A4, RARS1, LMAN2, C1orf115, ZNF771, NUDCD3, RRP7A,
HES2, APEX1, AGRP, GLYR1, CYP2C19, C3orf18, ADRA1A, YY2, PTPA, NPAP1, GDF11, ZNF81, CABP1, RRP1, LIPC, DYRK1B, IL36A, UTY, MCF2L2, ZNF355P, MAP1S, NEUROD2, GRM2, SPATA1, CFAP43,
IFT140, ADAMTS6, SPATA31F2P, OR7C1, MXD4, KIF21B, SLC24A2, SYN3, SLC27A6, ODZ3, ATP6V1G1, DTNB, LPAR4, ALPG, EIF3J, SMG1, UFL1, LARP7, SURF2, TRMT1, SCN2A, GOLGB1, HOXB8, ARHGEF16, OCLM,
NFATC2IP, FLJ13224, LPA, SLC25A32, IL12B, TTTY2, P2RX7, TAF1C, KCNC1, LOC100287483, IL10, ZNF675, SLC17A7, KCNJ3, CHN2, PPP4R2, BPTF, HEXA-AS1, NBR2, H4C2, APOOL, JRKL, DSTYK, ATP6V0A2, IFNA6,
TENM4, HTR1A, PQBP1, PIK3C2G, NDUFAF4, GTF3C5, CEP57, HAUS2, MTF2, TAOK2, CRK, MYO9B, FOXD3, VENTXP1, OR3A2, PRPH2, EFS, COLQ, SMC6, HOXD9, RPL27, NDUFB3, ZSCAN16, ENPP4, FAM174C,
ZNF407, GCM2, MTX2, ACTR5, HPS6, MORC1, CDY1, RAPGEF1, TRMT44, UNKL, PGLS, DDX4, MTCL2, BIN3-IT1, MYOZ1, ZNF335, MKRN3, N4BP2L1, ZNF225, TNK1, FN3K, COL5A2, RFX3, BCAS2, PPP1R12A,
KDM5A, IKZF3, TGS1, EZH1, DLGAP2, TBX6, ARHGEF10L, SLC66A2, RPS24, CCDC144A, LIPE, CERK, CRHR2, SLC2A4, POLG, TDRKH, H2BC3, ARFGAP2, RPS15A, PGK2, MCF2, RIMBP2, MCOLN3, SOWAHC, GAD2

Down-regulated or lower (300):
ABCG4, ABHD5, ACTMAP, ACVR1B, ADCY3, AGFG1, AGO1, AHCYL2, ALPI, AMELY, AP3S2, AP5S1, APOL5, ARCN1, ARMC6, ARMC8, ASH1L, ASTE1, ATG13, B3GALNT1, BCAP29, BCO1, BICDL1, BID, BTRC,
C1R, CAB39, CABP5, CAMTA1, CASP2, CBR1, CCDC134, CCDC82, CCDC86, CD40LG, CDIPT, CGREF1, CLCC1, CLCN2, CLTC, COL18A1, COX10, COX11, CROCCP2, CYLC1, CYP2B6, CYREN, CYTH4, DALRD3, DCTN5,
DHX40, DLEU1, DLK2, DNAH3, DNM1, DOCK2, DOCK5, DOLK, DUS2, EEF2KMT, EFCAB6, EIF2AK1, EIF4EBP1, ELOVL1, ENTPD2, EPHB2, ERAP2, ERP44, ESRRA, FAF2, FAIM2, FAM66D, FARSA, FRK, FUZ,
GALK2, GET3, GGCX, GLB1, GNG11, GPR19, GPR37, GRK6, GYS1, HAB1, HADHA, HGC6.3, HILPDA, HMGCL, HMGCS1, HMGXB3, HNF1A, HNF4G, HOXA10, HSD17B7, IFITM1, IFT46, IGHD, IGHG1, IL13RA1,
IL22, INO80D, INTS3, IPO7, IQCB1, IST1, ITGA2, ITPKB, ITSN1, JHY, KCNK13, KCTD2, KDM3A, KLHDC8A, KPNA3, KRT35, LARP4B, LCT, LDLR, LMTK1, LOC100128640, LOC100129250, LOC441601, LOC646934, LRP10,
LRRC75B, LTBP3, LUZP2, LYN, MAGT1, MANBA, MAP1LC3C, MAP4K2, MAPKAPK5-AS1, MAPRE3, MARCKS, MASP1, MAX, MBD2, MCFD2, MED18, MGAT5, MIER2, MKNK2, MLH3, MLX, MMP19, MR1, MVK, MYOZ3,
NAGA, NBL1, NDUFB1, NDUFC1, NFKB1, NFKBIA, NHEJ1, NLRX1, NMB, NMT1, NOS1, NOVA1, NPL, NRP1, NUDT7, OGG1, OPN3, OR10H3, OR52A1, OR5I1, OR7E14P, OR7E156P, OSTF1, PAGR1, PAK1,
PCDHGC3, PCSK6, PCYT1A, PDE8A, PFN1, PGAP4, PHC3, PHEX, PI4K2A, PITPNC1, PKP4, PLAT, PLIN2, POLDIP3, POLR2C, POMP, POU3F2, PPARA, PPIC, PPP1R17, PRKD2, PROSER1, PROZ, PRPS1, PRY,
PSG1, PTPN11, PTPN12, PTPRM, PXN, RAB35, RAD51D, RBM7, RCL1, RGL1, RIPOR1, RITA1, RNF10, RNF123, RPAIN, RPLP2, RPS14, RPS28, RPS2P45, RPS3A, RPS5, RRP12, RUNX2, SCAND2P, SCIN,
SDF2L1, SEC61A1, SERGEF, SH3GL3, SIRPB1, SIRT3, SLC12A4, SLC18A1, SLC22A4, SLC30A5, SLC35B1, SLC41A3, SLC46A3, SLC5A3, SLC5A4, SLC6A20, SLCO1A2, SMPD1, SPICE1, SRPK1, ST3GAL4, STX2, STXBP3, SYNGR1, SYNJ1,
TAAR2, TADA3, TAS2R14, TAX1BP3, TCP10L3, TFDP1, TGFBR2, THEM6, THRA, TICAM1, TIMELESS, TIMP1, TLCD3A, TM9SF1, TMEM115, TMEM214, TMEM243, TMEM50A, TMLHE, TMUB2, TNFAIP2, TOP3A, TOR1A, TRIM10, TRMT61B,
TRPM3, TSC22D2, TSPAN3, TTPA, TTPAL, TUBA1B, TUBG1, TUBGCP5, TWF2, TXNRD3, UBA7, UNC119, USP25, UTP14C, VLDLR, VPS13D, VPS33A, VRK3, YBX2, YIPF6, ZCCHC24, ZFAND5, ZNF174, ZNF747, ZPR1

Set: HNF4G knockdown 96h A375
